# LJP006 HS578T 24H-nintedanib-1.11

Organism: Homo sapiens
Source: Enrichr library LINCS L1000 Chem Pert
Set type: genes differentially expressed after treatment with a drug or compound
Resource: https://clue.io/

Up-regulated or higher (63):
- ADIRF (adipogenesis regulatory factor)
- AKR1C3 (aldo-keto reductase family 1 member C3)
- ANXA4 (annexin A4)
- ARL6IP5 (ARF like GTPase 6 interacting protein 5)
- ATP2B4 (ATPase plasma membrane Ca2+ transporting 4)
- ATP9A (ATPase phospholipid transporting 9A)
- C14orf132 (chromosome 14 open reading frame 132)
- CA11 (carbonic anhydrase 11 (inactive))
- CDC25B (cell division cycle 25B)
- CEP70 (centrosomal protein 70)
- CFB (complement factor B)
- COL4A5 (collagen type IV alpha 5 chain)
- DEPTOR (DEP domain containing MTOR interacting protein)
- DES (desmin)
- DIAPH2 (diaphanous related formin 2)
- EHD3 (EH domain containing 3)
- FBLN1 (fibulin 1)
- FHL1 (four and a half LIM domains 1)
- FTH1 (ferritin heavy chain 1)
- FZD6 (frizzled class receptor 6)
- GPNMB (glycoprotein nmb)
- GYG1 (glycogenin 1)
- HMGN4 (high mobility group nucleosomal binding domain 4)
- HOXA5 (homeobox A5)
- IFI6 (interferon alpha inducible protein 6)
- IFIT1 (interferon induced protein with tetratricopeptide repeats 1)
- IFITM1 (interferon induced transmembrane protein 1)
- IGFBP6 (insulin like growth factor binding protein 6)
- ISG15 (ISG15 ubiquitin like modifier)
- LEPR (leptin receptor)
- LGALS3 (galectin 3)
- LOC220594
- LPAR2 (lysophosphatidic acid receptor 2)
- MAOB (monoamine oxidase B)
- MTSS1 (MTSS I-BAR domain containing 1)
- MXI1 (MAX interactor 1, dimerization protein)
- NMU (neuromedin U)
- NUPR1 (nuclear protein 1, transcriptional regulator)
- OPTN (optineurin)
- P2RX5 (purinergic receptor P2X 5)
- PAM (peptidylglycine alpha-amidating monooxygenase)
- PBXIP1 (PBX homeobox interacting protein 1)
- PCP4 (Purkinje cell protein 4)
- PHKA1 (phosphorylase kinase regulatory subunit alpha 1)
- PLCB1 (phospholipase C beta 1)
- PRAME (PRAME nuclear receptor transcriptional regulator)
- PRUNE2 (prune homolog 2 with BCH domain)
- RCAN2 (regulator of calcineurin 2)
- SAT1 (spermidine/spermine N1-acetyltransferase 1)
- SCD (stearoyl-CoA desaturase)
- SH3BGRL (SH3 domain binding glutamate rich protein like)
- SOCS2 (suppressor of cytokine signaling 2)
- SOX4 (SRY-box transcription factor 4)
- STOM (stomatin)
- STXBP2 (syntaxin binding protein 2)
- TACC2 (transforming acidic coiled-coil containing protein 2)
- TNNT1 (troponin T1, slow skeletal type)
- TPD52L1 (TPD52 like 1)
- TRIM2 (tripartite motif containing 2)
- TSPAN7 (tetraspanin 7)
- WLS (Wnt ligand secretion mediator)
- WWOX (WW domain containing oxidoreductase)
- YPEL5 (yippee like 5)

Down-regulated or lower (54):
CALML5, CCND1, CCND3, CCNF, CDC25A, CDC42, CDC45, CDC6, COA1, DHFR, DSG1, DTL, EIF5A, EXO1, F3, FABP5, FLG, FOSL1, GABRP, GINS1, H2AX, IFRD2, INAVA, KLK6, KRT10,
KRT14, LIG1, LSM5, LY6D, MARCKS, MCM10, MCM2, MCM3, MCM4, MCM5, MELK, NKX3-1, NT5DC2, NVL, PARP2, PCNA, PLK1, RFC2, RRM1, SERPINB3, SERPINB4, SERPINE1, SLPI, SPP1, SRM,
TCN1, TIMP3, TUBB2A, TUBB4B
